# Developmental Transcription Factor Genes Bound By Suz12 PMID16630818

Organism: Homo sapiens
Source: Enrichr library HDSigDB Human 2021
Set type: gene signatures collected for Huntington's disease research
Resource: https://www.hdinhd.org/

Genes (331):
ALX3 ALX4 ANKS1B ASCL1 ASCL4 ATOH1 ATOH7 ATOH8 BARHL1 BARHL2 BARX1 BARX2 BCL6 BHLHE22 BHLHE23 BHLHE40 BHLHE41 BMI1 BNC1 BSX BTG2 BTG4 CACNA1A CBX4 CBX7
CBX8 CDX2 CDX4 CEBPA CELF3 CHD5 CITED1 COMMD3-BMI1 CUX2 DACH1 DACH2 DBX1 DLX1 DLX2 DLX3 DLX4 DLX5 DLX6 DMRT1 DMRT2 DMRT3 DMRTA2 DRGX EBF1 EBF2
EBF3 EBF4 EGR2 EGR3 ELAVL2 EMX1 EN1 EN2 EOMES EPAS1 ERG ERN1 ESRRG ESX1 ETV5 EVX1 EVX2 EYA2 EYA4 EZH2 FEZF2 FIGLA FLI1 FOXA1 FOXA2
FOXB1 FOXC2 FOXD1 FOXD2 FOXD3 FOXE1 FOXF1 FOXG1 FOXJ1 FOXL1 FOXL2 FOXP2 FOXP4 GATA2 GATA3 GATA4 GATA5 GATA6 GBX2 GFI1 GSC GSC2 GSX1 GSX2 GZF1
HAND1 HAND2 HELT HES2 HES3 HES7 HEY1 HHEX HIC1 HLF HLX HMGN2 HMX2 HMX3 HNF1B HOPX HOXA1 HOXA10 HOXA11 HOXA13 HOXA2 HOXA3 HOXA4 HOXA5 HOXA6
HOXA7 HOXA9 HOXB1 HOXB13 HOXB2 HOXB3 HOXB4 HOXB5 HOXB6 HOXB7 HOXB8 HOXB9 HOXC10 HOXC11 HOXC12 HOXC13 HOXC4 HOXC5 HOXC6 HOXC8 HOXC9 HOXD1 HOXD10 HOXD11 HOXD12
HOXD13 HOXD3 HOXD4 HOXD8 HOXD9 HR HSF4 IKZF1 IKZF3 ING1 INSM1 IRX1 IRX2 IRX3 IRX4 IRX5 IRX6 ISL1 ISL2 JUN KLF14 KLF4 KLF9 LBH LBX2
LHX1 LHX2 LHX4 LHX5 LHX6 LHX8 LHX9 LMNTD2 LMO1 LMO2 LMX1A LMX1B MAFB MEIS1 MEIS2 MEIS3 MEIS3P1 MEIS3P2 MEOX2 MESP1 METRNL MKX MLLT3 MLLT6 MNX1
MSC MSX1 MYF6 MYOD1 NELFA NEUROD1 NEUROD2 NEUROG1 NEUROG2 NEUROG3 NFATC1 NFIC NKX1-1 NKX1-2 NKX2-1 NKX2-2 NKX2-6 NKX2-8 NKX3-2 NKX6-1 NKX6-2 NLK NPAS1 NPAS2 NPAS3
NR2E1 NR2F1 NR4A3 NRL OLIG1 OLIG2 OLIG3 ONECUT1 ONECUT2 OSR1 OSR2 OTP OTX2 OVOL1 PAX1 PAX3 PAX5 PAX6 PAX7 PAX8 PAX9 PCGF5 PDX1 PGR PHC2
PHOX2A PHOX2B PITX1 PITX2 PKNOX2 PLAGL1 POU3F1 POU3F2 POU3F4 POU4F1 POU4F2 POU4F3 PPARG PRICKLE1 PROX1 PRRX1 PTF1A PURA RARA RAX RBBP7 RUNX1 RUNX2 RUNX3 RXRG
SALL1 SATB1 SCRT1 SHOX2 SIM1 SIM2 SIX1 SIX2 SIX3 SIX5 SIX6 SKOR1 SOX12 SOX14 SOX17 SOX21 SOX3 SOX6 SOX8 SOX9 SP5 SP8 TAL1 TBR1 TBX1
TBX15 TBX18 TBX2 TBX20 TBX21 TBX3 TBX4 TBX5 TBXT TCF15 TCF21 TFAP2B TFAP2C TFAP2D TLE3 TLX2 TWIST1 VAX2 VGLL2 VSX1 VSX2 WT1 ZBTB16 ZBTB7A ZEB2
ZFHX4 ZFPM1 ZFPM2 ZIC1 ZIC4 ZNF800

Study: PMID:16630818
